Organism: Homo sapiens
Source: Harmonizome dataset LINCS L1000 CMAP CRISPR Knockout Consensus Signatures
Set type: gene perturbation
Association: gene-gene associations by differential expression of gene A following perturbation of gene B
Measurement: gene expression by L1000 assay

Increased expression (249):
RPS4Y1, MAGEA3, CEMIP, CITED2, KDM5D, HOXC6, RARRES1, SLC12A2, CXCL12, HMOX1, GPR137B, CCL19, CSTA, RHOB, ACKR3, TOX3, ALDH1A3, TMEM176B, ARHGEF12, TBC1D9, ADIRF, VCAM1, EIF1AY, ADAMDEC1, LITAF,
FHL2, SELENBP1, CALB1, GPX2, ABLIM1, PDZD8, TPM4, PTGER4, GMDS, KRT20, SLC6A8, PRKAR2B, COX17, MS4A1, GCH1, NR2F2, DDX3Y, S100A9, CTSW, CXCL9, ANKRD10, TSEN2, HMGCS2, AKAP12, SLC3A1,
USP7, GPNMB, S100P, CEACAM5, PLXNB2, CLU, LYZ, XPNPEP1, CERS6, TCN1, UBR4, PSD3, HCLS1, ATP10B, TYROBP, VEGFA, MT2A, TIMP1, GAS1, BTF3P11, DUSP5, MMP9, TSPO, RPS6KA2, TIMP3,
CTSS, GATA6, MUC13, RELN, CTTN, LAMB1, JMJD6, KLF9, AUTS2, CYP1B1, TMEM47, BPGM, CSF2RB, MAGEA12, FOXO1, PROCR, PLA2G2A, HSD11B2, S100A8, PIK3IP1, MT1HL1, C7, WT1, CXCL13, ZMAT3,
AOC1, ZYX, PRKACB, PRRG1, HOXC10, MAOA, SERPINE2, NNMT, DPEP1, SMS, CYLD, PCK1, ANXA10, NDUFA1, NAA16, MINK1, GUSBP3, DUSP2, ITK, GATM, SEL1L3, SGK1, MT1X, ARID1A, LAMA4,
ABCG1, ISCU, C1QB, C2CD2, CTSK, HEPH, PMM2, BMP6, BCL3, IL2RG, GABARAPL1, CCDC6, MAL, TMEM45A, HOXB7, CHEK2, DST, NQO2, MCOLN1, SLC25A14, COTL1, DAB2, DZIP1, TIMM17B, SEMA4C,
JARID2, GLCE, CD163, DNAJB2, KIAA0930, SERPINB6, SLC44A4, RNF19B, CTNND1, CCL20, NETO2, CALD1, CA12, TBC1D8, HSPA12A, LEFTY1, CCR7, CUX1, JUP, SLC7A8, CDR2, DMXL2, CDH17, HSPG2, L1TD1,
TFF1, MT1H, AKAP8, AGO2, LSM8, ADGRE5, NAXD, NUPR1, CST3, PDE4D, PIN1, ZEB2, SMTN, BECN1, PLXNA1, MAFB, RUFY2, C1QA, LGALS4, KLK6, RBL2, BLVRB, PCCA, MEIS2, INPP5A,
COXFA4, CXCL14, ACOT7, CHD1, VPS28, NR4A2, TMPRSS4, SPAG7, STAT4, EFHD2, FSCN1, RPS27L, HDDC2, ASAP2, VCPKMT, CLOCK, RPL10, SH3BGRL3, SRGN, HOMER1, PRPF39, KRR1, FCGR2B, PIR, PDE8A,
EPHA2, CRYAB, SMPDL3A, GRB7, SEC62, NUDT4, PTK6, SUN2, RABEP2, GALNT11, TNFRSF17, CYP4B1, UBE2J1, PIP5K1C, THBS1, FCER1G, TRAF5, CLCA4, MMP12, HMG20B, RBM3, DUSP10, DDX6, PLEKHA1

Decreased expression (250):
IFIT1, SIRT3, AMDHD2, XIC, MX1, LRRC17, CADM1, IFI6, GNAS, AHSG, IFI44, SPON1, DLK1, IMPDH2, IFI44L, SCGB2A1, KDM3A, PTN, MYBPC1, OAS2, APOB, EIF5A, LRIG1, CDH1, C3,
IFIT3, BEX1, GPC3, HERC6, TM4SF1, INTS3, OAS3, TNNC1, AHCY, MMP7, PFKM, MBOAT7, APOA2, PCSK1N, KRT5, PTP4A3, SCD, FAM107A, MYH10, TRIM14, ASRGL1, RIGI, HACD1, CFB, ELOVL5,
MBD1, PEG3, EPCAM, ETFB, AK4, MSX1, RMI1, TSPAN13, DHCR7, RSAD2, SPINK2, TRAF3IP2, ASCL1, TAPBPL, POLG2, DNTT, SMC2, AFP, SMC1A, LDOC1, DENR, KRT18, RFC5, MYO1C, CX3CR1,
NKX2-1, APOBEC3B, RRM1, HLTF, DEAF1, LGALS3BP, H1-10, INSIG1, GPX7, GABRP, CES1, SFTPA2, TTR, OAS1, AQP1, WWC1, APOA1, ST6GALNAC2, NIPSNAP1, PEX5, SOX17, IFI35, ISG15, SOX9, PEG10,
SLC22A4, NUDT9, PNMA2, BST2, MRPS16, SPARCL1, MET, DLX5, SCGB1D2, PTTG1IP, ZBTB18, PGC, DHCR24, SKIC2, NKX2-2, TUBA1A, TP53I3, PADI2, ERGIC2, MSH2, TRIP6, RTP4, IFITM1, GAPDH, GLO1,
GSTZ1, BRCA1, DERA, LIPG, SERBP1, SFTPD, PCBP2, MAGED1, APOC3, CNDP2, CHGA, ENTREP1, EIF3F, SMARCA1, IL17RB, TYMS, SPRY1, POLD2, MTARC1, IFIH1, MAN2A1, IPO7, TRIP13, MYL6B, RBKS,
TATDN2, PGAP2, RBBP8, YIF1A, CCNG1, ELP1, SORL1, SFTPB, KRT7, CXADR, TMEM135, USP18, DHFR, AQP4, CPVL, CCT4, GANAB, FADS1, KRT8, C4BPA, PLAAT4, SLC25A46, RAB11FIP1, SCN3A, DNALI1,
SLC25A13, HLA-B, LY6E, TMEM38B, S100A10, CSNK2A2, APOH, H2AC6, FABP7, SYT17, PPA1, MME, TCF4, IFIT2, RDH11, PRIM1, PLLP, PPL, BLCAP, TMEM259, HERC5, MUC16, PHB2, CHN2, TACSTD2,
ARHGAP29, P4HB, EED, NCAPD2, ARMCX2, AKAP7, ALPP, TMEM187, SIGMAR1, PLIN2, FAM216A, LTF, GNPAT, CKM, MTIF2, MBL2, GAMT, REEP1, SERPINC1, ELN, ABITRAM, PRMT3, STAT1, SERPIND1, HMMR,
CP, SMYD2, ABCC2, CENPU, MSH6, LOX, CYP51A1, BAALC, TEX2, KCNN3, HSDL2, GCNT1, MELK, SCGB1A1, ENOSF1, LSP1, CH25H, ADK, CAT, CSE1L, UNG, ANP32B, PCYT2, STEAP1, FH

Gene set: SRSF2
serine/arginine-rich splicing factor 2. The protein encoded by this gene is a member of the serine/arginine (SR)-rich family of pre-mRNA splicing factors, which constitute part of the spliceosome. Each of these factors contains an RNA recognition motif (RRM) for binding RNA and an RS domain for binding other proteins. The RS domain is rich in serine and arginine residues and facilitates interaction between different SR splicing factors. In addition to being critical for mRNA splicing, the SR proteins have also been shown to be involved in mRNA export from the nucleus and in translation. Two transcript variants encoding the same protein and one non-coding transcript variant have been found for this gene. In addition, a pseudogene of this gene has been found on chromosome 11. [provided by RefSeq, Sep 2010] (NCBI Entrez Gene Database, 6427)
Link: https://ncbi.nlm.nih.gov/gene/6427
